# Iguratimod

Organism: Homo sapiens
Source: Enrichr library LINCS L1000 Chem Pert Consensus Sigs
Set type: genes differentially expressed after treatment with a drug or compound
Resource: https://maayanlab.cloud/sigcom-lincs/#/Download

Up-regulated or higher (246):
SLC39A8, POLE2, FABP5, MTMR9, PTS, NEBL, CD69, LACTB2, CX3CR1, FRZB, RPS27L, SLCO4C1, DMAC2L, PSMA2, GGH, MMADHC, MRPL15, COX7A2, NAT1, CYB5A, TFF1, DENND1B, RAN, SNRPG, ABHD11,
AGT, ELOC, CEMIP, TSPAN6, PLAC8, TACSTD2, TMEM176A, EIF5, RPL26L1, ATG3, TRMT2B, DPYSL2, PBK, ARMCX1, BIRC5, LY86, BMP7, TMEM33, HBD, DCK, CYB5R2, TEX10, DNTT, CAPZA2, RAD23B,
ZNF140, MUC5B, RDH14, GEMIN6, LTF, C1D, ZNF329, RPA3, ARPC3, MSRA, CKS2, TMEM165, LTB, FBLN5, COLEC11, COMMD8, MRPL13, DHFR, CXCL8, ATP8B1, CNIH1, GEMIN2, CLIC5, HMGN3, WFDC2,
CCNC, GTPBP8, CXCL3, EAPP, ATP5MG, HCK, TMX1, TEFM, MMP9, CCNB1, C1QBP, PCNA, COX7B, HPGD, PAFAH1B3, ZNF586, DPYS, EPHA3, CRABP1, PSMA6, STK17A, PNO1, TIMM8B, CCT5, PTGER4,
TOP2A, KRT23, RRS1, PDZK1IP1, UGT2B28, TIMM17A, CGA, CA2, SEZ6L2, TMEM63A, CST1, TMEM70, IL32, RBP4, CPB1, TMEM176B, TPRKB, CXCL12, ITGAE, TIMM9, P2RX5, SERPINF1, PHACTR2, SPP1, PTX3,
GCA, GALNT6, MGAT2, PPA1, RAB29, NEFH, CPVL, PFDN4, GUCY1A1, ESR1, PSMA3, LSM5, LYZ, CXCL2, SDHD, DHDDS, ANOS1, CRYZ, DLD, TMPO, ATP5F1C, CDK1, DLGAP5, LIPT1, UCP2,
FST, ASS1, CEACAM5, PROM1, SMPDL3A, TCEAL1, CDH6, SELENOP, NDUFAB1, TXNDC9, TCN1, ARMCX6, WASHC4, CDKN1B, CD58, MAD2L1, ADRA2A, EVI2A, HBB, ZNHIT3, ACAA2, ABHD18, PRPF4, CYP4A11, BBOX1,
CXCL14, TSNAX, SLCO3A1, HOXA10, AP5M1, RIDA, VDAC1, MARCKS, CRYAB, HMGB3, DNAAF2, CGRRF1, SLC35A5, VCAM1, GSPT2, KPNA2, SNRPE, KRT15, ADO, PRKACB, AOC1, RETREG1, ASF1A, TFPI, PAK1,
CEACAM6, ARPC5, SHB, CXCL1, GOLGA8H, ZNF544, PCLAF, RAPGEF5, FCER1A, HSPA8, LSM1, FAR2, MRPS28, NPR3, OPN3, CEACAM7, CDKN3, TARP, MRPL33, DUT, SPRR3, ZNF93, TNFRSF11B, PLEKHJ1, CCNB2,
FUT1, FLT3, MAP7, CD1A, NREP, MME, CXCL6, RMI1, VBP1, UGP2, TAF9, TOX, CLDN10, BHMT, EEF1E1, GTF3A, CD52, PTER, GLYAT, S100A4, DNASE1L3

Down-regulated or lower (245):
ACACA ACADVL ACO2 ADAM9 ADARB1 AEBP1 AGR2 AHCYL1 AKR1B10 AKR7A2 ALDH1A1 ALDH1A3 ANGPT2 APOD ASPH ATP2A2 AXL BCHE BCR BHLHE40 BST2 BTG2 BTG3 CALCOCO2 CAST
CAV1 CD163 CD44 CD9 CD99 CDK5RAP3 CDKN1A CEBPB CKB CLCN3 CNN3 COL15A1 COL4A5 COL5A1 COL5A2 COLEC12 COPA COQ8A CREB3L2 CRELD2 CRISPLD2 CRKL CSDE1 CSGALNACT1 CSRP1
CTNNA1 CYBRD1 CYFIP1 CYP1B1 DDIT4 DDR2 DEPP1 DES DGAT1 DRC9 DVL3 DYNC1H1 EFNB2 EGR1 EIF3D EIF4G3 ELOVL5 EMP1 ENAH ENO2 EPHB2 EXT2 F13A1 F3 FDXR
FLRT2 FN1 FOSL2 FTH1 FXR1 GALNT10 GASK1B GBP2 GCLC GGA1 GJA1 GLG1 GLUD2 GNA11 GOLGB1 GOLIM4 GOLM1 GSDME GTPBP1 HDLBP HERC5 HIPK3 HLA-B HLA-DRB1 HPSE
HUWE1 IDE IER3 IFI44 IFI44L IFI6 IGFBP5 IGSF3 ITGA5 ITGA6 ITGAV ITPR3 JUNB KANK2 KCNN3 KIF13B KLF9 KLHL21 LAMB2 LEF1 LMO3 LMO4 LPP LRBA LRIG1
LTA4H LTBP3 LUC7L3 MAGEA3 MAGEA6 MALL MAOA MAP4K4 MBTPS1 MGP MMP11 MN1 MSX1 MT1G MT1H MT1HL1 MT1X MT2A MX1 MXI1 MYLK MYOF NBL1 NCF4 NDRG1
NR4A2 NT5E NUPR1 NXN OAS2 OGA PALMD PAPSS1 PBX1 PCDH9 PDLIM1 PER1 PEX11A PFKFB3 PFKM PFN2 PIK3CA PIR PLA1A PLA2G4A PLAT PLCB1 PLCB3 PLOD2 PLXNB2
PMP22 PNOC POSTN PPOX PRAME PRKCA PRSS21 PSMD2 PTGS2 PXN REEP5 RERE RGCC RRP12 RUBCN SCARB2 SCD SCPEP1 SDC3 SEC14L1 SEMA3C SERPINB2 SERPINE1 SFRP1 SHC1
SI SIDT2 SLC24A3 SLC25A1 SLC39A4 SLC7A11 SLC7A5 SLC7A7 SMARCA1 SMTN SNAP25 SND1 SORD SPAG9 SPARCL1 SPTBN1 SRC SRPX SST STC1 STON1 SVIL SYNM TAL1 TBX3
TESK1 TGFBI TGFBR2 TGM2 TM4SF20 TNIK TPM2 TPSAB1 TPSB2 TSPAN7 TTC3 TUBB2A UBR4 USP18 VSIG4 VWF WASF2 WLS XAF1 YBX3
